Organism: Homo sapiens
Source: Harmonizome dataset CMAP Signatures of Differentially Expressed Genes for Small Molecules
Set type: small molecule perturbation
Association: gene-small molecule associations by differential expression of gene following small molecule perturbation
Measurement: gene expression by microarray

Increased expression (99):
- ACSL4 (acyl-CoA synthetase long chain family member 4)
- AMT (aminomethyltransferase)
- APC (APC regulator of Wnt signaling pathway)
- AQP3 (aquaporin 3 (Gill blood group))
- ARG1 (arginase 1)
- ARTN (artemin)
- ASCL1 (achaete-scute family bHLH transcription factor 1)
- ATF3 (activating transcription factor 3)
- ATXN7L1 (ataxin 7 like 1)
- BIRC3 (baculoviral IAP repeat containing 3)
- CA5B (carbonic anhydrase 5B)
- CCNG2 (cyclin G2)
- CD44 (CD44 molecule (IN blood group))
- CEMIP (cell migration inducing hyaluronidase 1)
- CHRND (cholinergic receptor nicotinic delta subunit)
- CLGN (calmegin)
- CSF1R (colony stimulating factor 1 receptor)
- CSGALNACT1 (chondroitin sulfate N-acetylgalactosaminyltransferase 1)
- CYP2A7 (cytochrome P450 family 2 subfamily A member 7)
- CYP2C19 (cytochrome P450 family 2 subfamily C member 19)
- CYP4F12 (cytochrome P450 family 4 subfamily F member 12)
- DKFZP434C153
- DNAJB9 (DnaJ heat shock protein family (Hsp40) member B9)
- DNAJC4 (DnaJ heat shock protein family (Hsp40) member C4)
- DUSP4 (dual specificity phosphatase 4)
- E2F5 (E2F transcription factor 5)
- EGR1 (early growth response 1)
- EGR3 (early growth response 3)
- ELAVL3 (ELAV like RNA binding protein 3)
- ESS2 (ess-2 spliceosome associated protein)
- FADS3 (fatty acid desaturase 3)
- FAM76A (family with sequence similarity 76 member A)
- FAXDC2 (fatty acid hydroxylase domain containing 2)
- FOS (Fos proto-oncogene, AP-1 transcription factor subunit)
- GCNT2 (glucosaminyl (N-acetyl) transferase 2 (I blood group))
- GDPD2 (glycerophosphodiester phosphodiesterase domain containing 2)
- GEM (GTP binding protein overexpressed in skeletal muscle)
- GLRX (glutaredoxin)
- GREB1 (growth regulating estrogen receptor binding 1)
- HMGCS1 (3-hydroxy-3-methylglutaryl-CoA synthase 1)
- HSPA6 (heat shock protein family A (Hsp70) member 6)
- IDI2-AS1 (IDI2 antisense RNA 1)
- IL2RB (interleukin 2 receptor subunit beta)
- IL2RG (interleukin 2 receptor subunit gamma)
- INSIG1 (insulin induced gene 1)
- IRS2 (insulin receptor substrate 2)
- ISG20 (interferon stimulated exonuclease gene 20)
- ITPR1 (inositol 1,4,5-trisphosphate receptor type 1)
- JAG1 (jagged canonical Notch ligand 1)
- JUN (Jun proto-oncogene, AP-1 transcription factor subunit)
- KDM4B (lysine demethylase 4B)
- KIDINS220 (kinase D interacting substrate 220)
- KLHL24 (kelch like family member 24)
- LLGL1 (LLGL scribble cell polarity complex component 1)
- LPIN1 (lipin 1)
- MAFF (MAF bZIP transcription factor F)
- MCF2L (MCF.2 cell line derived transforming sequence like)
- MEP1B (meprin A subunit beta)
- MIA3 (MIA SH3 domain ER export factor 3)
- MLXIP (MLX interacting protein)
- MOB3B (MOB kinase activator 3B)
- N4BP2L2 (NEDD4 binding protein 2 like 2)
- NAB1 (NGFI-A binding protein 1)
- NUDCD3 (NudC domain containing 3)
- OLFM1 (olfactomedin 1)
- PBXIP1 (PBX homeobox interacting protein 1)
- PCBP2 (poly(rC) binding protein 2)
- PHLDA1 (pleckstrin homology like domain family A member 1)
- PKNOX2 (PBX/knotted 1 homeobox 2)
- PLXNA2 (plexin A2)
- PMAIP1 (phorbol-12-myristate-13-acetate-induced protein 1)
- POPDC3 (popeye domain cAMP effector 3)
- PPFIBP2 (PPFIB scaffold protein 2)
- PTAFR (platelet activating factor receptor)
- RNASE4 (ribonuclease A family member 4)
- RPLP2 (ribosomal protein lateral stalk subunit P2)
- RRP12 (ribosomal RNA processing 12 homolog)
- SAT1 (spermidine/spermine N1-acetyltransferase 1)
- SCAF4 (SR-related CTD associated factor 4)
- SDHB (succinate dehydrogenase complex iron sulfur subunit B)
- SGPL1 (sphingosine-1-phosphate lyase 1)
- SH3BP2 (SH3 domain binding protein 2)
- SLC7A11 (solute carrier family 7 member 11)
- SLC7A2 (solute carrier family 7 member 2)
- SOX9 (SRY-box transcription factor 9)
- STS (steroid sulfatase)
- SYBU (syntabulin)
- TENT5C (terminal nucleotidyltransferase 5C)
- TIMP3 (TIMP metallopeptidase inhibitor 3)
- TLR1 (toll like receptor 1)
- TLR2 (toll like receptor 2)
- TMT1A (thiol methyltransferase 1A)
- TNFAIP3 (TNF alpha induced protein 3)
- TNFRSF11B (TNF receptor superfamily member 11b)
- TRBC1 (T cell receptor beta constant 1)
- TRIM2 (tripartite motif containing 2)
- UGT2B28 (UDP glucuronosyltransferase family 2 member B28)
- WIPI1 (WD repeat domain, phosphoinositide interacting 1)
- ZSWIM1 (zinc finger SWIM-type containing 1)

Decreased expression (100):
- ATP10D (ATPase phospholipid transporting 10D (putative))
- RHPN1-AS1 (RHPN1 antisense RNA 1)
- SLC9A1 (solute carrier family 9 member A1)
- ARHGDIG (Rho GDP dissociation inhibitor gamma)
- RPL23AP32 (ribosomal protein L23a pseudogene 32)
- TBC1D19 (TBC1 domain family member 19)
- RSPH14 (radial spoke head 14 homolog)
- SLC37A1 (solute carrier family 37 member 1)
- SERPINA5 (serpin family A member 5)
- SSBP3 (single stranded DNA binding protein 3)
- PADI1 (peptidyl arginine deiminase 1)
- DOK5 (docking protein 5)
- CATSPERZ (catsper channel auxiliary subunit zeta)
- RHBDF2 (rhomboid 5 homolog 2)
- PPIP5K1 (diphosphoinositol pentakisphosphate kinase 1)
- SOX12 (SRY-box transcription factor 12)
- PLSCR4 (phospholipid scramblase 4)
- AHNAK2 (AHNAK nucleoprotein 2)
- HAMP (hepcidin antimicrobial peptide)
- IQCC (IQ motif containing C)
- CFD (complement factor D)
- HOXA4 (homeobox A4)
- SLPI (secretory leukocyte peptidase inhibitor)
- MAPKBP1 (mitogen-activated protein kinase binding protein 1)
- REM1 (RRAD and GEM like GTPase 1)
- RHOBTB2 (Rho related BTB domain containing 2)
- TRPV6 (transient receptor potential cation channel subfamily V member 6)
- EXD3 (exonuclease 3'-5' domain containing 3)
- GMPR (guanosine monophosphate reductase)
- MVP (major vault protein)
- ANXA2P3 (annexin A2 pseudogene 3)
- OPRPN (opiorphin prepropeptide)
- CA5BP1 (carbonic anhydrase 5B pseudogene 1)
- LIN7A (lin-7 cell polarity scaffold A)
- CCDC9 (coiled-coil domain containing 9)
- MSI1 (musashi RNA binding protein 1)
- SLC29A3 (solute carrier family 29 member 3)
- MAP1S (microtubule associated protein 1S)
- ARRB1 (arrestin beta 1)
- ZNF16 (zinc finger protein 16)
- CCDC85C (coiled-coil domain containing 85C)
- SIPA1 (signal-induced proliferation-associated 1)
- TGFBR3 (transforming growth factor beta receptor 3)
- TMOD1 (tropomodulin 1)
- C5AR2 (complement C5a receptor 2)
- SLCO2A1 (solute carrier organic anion transporter family member 2A1)
- CORO7 (coronin 7)
- KCNIP1 (potassium voltage-gated channel interacting protein 1)
- CLDN9 (claudin 9)
- FGD1 (FYVE, RhoGEF and PH domain containing 1)
- CBX8 (chromobox 8)
- HS3ST3A1 (heparan sulfate-glucosamine 3-sulfotransferase 3A1)
- PLCD1 (phospholipase C delta 1)
- IL2 (interleukin 2)
- TRAIP (TRAF interacting protein)
- TCTN1 (tectonic family member 1)
- PACS1 (phosphofurin acidic cluster sorting protein 1)
- THNSL2 (threonine synthase like 2)
- LRP2 (LDL receptor related protein 2)
- FLJ21369
- LCP1 (lymphocyte cytosolic protein 1)
- XYLT2 (xylosyltransferase 2)
- COPG2IT1 (COPG2 imprinted transcript 1)
- DUSP13B (dual specificity phosphatase 13B)
- KITLG (KIT ligand)
- ZNF205 (zinc finger protein 205)
- EFNA3 (ephrin A3)
- CRY2 (cryptochrome circadian regulator 2)
- HPS6 (HPS6 biogenesis of lysosomal organelles complex 2 subunit 3)
- PIGQ (phosphatidylinositol glycan anchor biosynthesis class Q)
- CD1A (CD1a molecule)
- CCP110 (centriolar coiled-coil protein 110)
- OCA2 (OCA2 melanosomal transmembrane protein)
- GABRB2 (gamma-aminobutyric acid type A receptor subunit beta2)
- C1orf159 (chromosome 1 open reading frame 159)
- CLDN15 (claudin 15)
- NACA2 (nascent polypeptide associated complex subunit alpha 2)
- STAG3 (STAG3 cohesin complex component)
- ASPN (asporin)
- PDE6B (phosphodiesterase 6B)
- MMP15 (matrix metallopeptidase 15)
- GALNT12 (polypeptide N-acetylgalactosaminyltransferase 12)
- PRSS53 (serine protease 53)
- KCNK10 (potassium two pore domain channel subfamily K member 10)
- SMPD2 (sphingomyelin phosphodiesterase 2)
- ITGA3 (integrin subunit alpha 3)
- RNF126P1 (ring finger protein 126 pseudogene 1)
- GLB1L (galactosidase beta 1 like)
- PRF1 (perforin 1)
- SMARCD3 (SWI/SNF related BAF chromatin remodeling complex subunit D3)
- CD82 (CD82 molecule)
- LIME1 (Lck interacting transmembrane adaptor 1)
- RHBG (Rh family B glycoprotein)
- RGS20 (regulator of G protein signaling 20)
- THRAP3 (thyroid hormone receptor associated protein 3)
- PGBD5 (piggyBac transposable element derived 5)
- HLCS (holocarboxylase synthetase)
- OR7E156P (olfactory receptor family 7 subfamily E member 156 pseudogene)
- PTPRS (protein tyrosine phosphatase receptor type S)
- PLEKHO2 (pleckstrin homology domain containing O2)

Gene list: trifluoperazine-5584
